Organism: Homo sapiens
Source: Harmonizome dataset CMAP Signatures of Differentially Expressed Genes for Small Molecules
Set type: small molecule perturbation
Association: gene-small molecule associations by differential expression of gene following small molecule perturbation
Measurement: gene expression by microarray

Increased expression (98):
- A1CF (APOBEC1 complementation factor)
- A4GALT (alpha 1,4-galactosyltransferase (P1PK blood group))
- ACSM3 (acyl-CoA synthetase medium chain family member 3)
- ACTN2 (actinin alpha 2)
- ADCK2 (aarF domain containing kinase 2)
- ANGPT1 (angiopoietin 1)
- APOC1 (apolipoprotein C1)
- ARG1 (arginase 1)
- ARHGAP35 (Rho GTPase activating protein 35)
- ARSD (arylsulfatase D)
- ASAP3 (ArfGAP with SH3 domain, ankyrin repeat and PH domain 3)
- BCL11B (BCL11 transcription factor B)
- BLTP3B (bridge-like lipid transfer protein family member 3B)
- BMPR1B (bone morphogenetic protein receptor type 1B)
- BTG2 (BTG anti-proliferation factor 2)
- CACNA2D1 (calcium voltage-gated channel auxiliary subunit alpha2delta 1)
- CASP4 (caspase 4)
- CCDC186 (coiled-coil domain containing 186)
- CEP41 (centrosomal protein 41)
- CERS4 (ceramide synthase 4)
- CHRNB2 (cholinergic receptor nicotinic beta 2 subunit)
- CITED1 (Cbp/p300 interacting transactivator with ED-rich tail 1)
- CLCN1 (chloride voltage-gated channel 1)
- CNGA1 (cyclic nucleotide gated channel subunit alpha 1)
- COL5A1 (collagen type V alpha 1 chain)
- CP (ceruloplasmin)
- CYP2A6 (cytochrome P450 family 2 subfamily A member 6)
- DCLK1 (doublecortin like kinase 1)
- DGKG (diacylglycerol kinase gamma)
- DHODH (dihydroorotate dehydrogenase (quinone))
- DPF3 (double PHD fingers 3)
- EFNA3 (ephrin A3)
- ELOVL2 (ELOVL fatty acid elongase 2)
- EVI2A (ecotropic viral integration site 2A)
- FCGR2C (Fc gamma receptor IIc (gene/pseudogene))
- FLRT2 (fibronectin leucine rich transmembrane protein 2)
- FUT2 (fucosyltransferase 2 (H blood group))
- GDPD3 (glycerophosphodiester phosphodiesterase domain containing 3)
- GFI1 (growth factor independent 1 transcriptional repressor)
- GLB1L (galactosidase beta 1 like)
- GNG7 (G protein subunit gamma 7)
- GYPB (glycophorin B (MNS blood group))
- IL17RB (interleukin 17 receptor B)
- IRAK4 (interleukin 1 receptor associated kinase 4)
- ITPKA (inositol-trisphosphate 3-kinase A)
- KIFC3 (kinesin family member C3)
- LILRA6 (leukocyte immunoglobulin like receptor A6)
- LIN28A (lin-28 RNA binding posttranscriptional regulator A)
- LRP2 (LDL receptor related protein 2)
- LTBP4 (latent transforming growth factor beta binding protein 4)
- MAS1 (MAS1 proto-oncogene, G protein-coupled receptor)
- MDM2 (MDM2 proto-oncogene)
- MMP24 (matrix metallopeptidase 24)
- MPL (MPL proto-oncogene, thrombopoietin receptor)
- NDUFA2 (NADH:ubiquinone oxidoreductase subunit A2)
- NFATC1 (nuclear factor of activated T cells 1)
- NKX3-1 (NK3 homeobox 1)
- NRF1 (nuclear respiratory factor 1)
- NRTN (neurturin)
- OR1D2 (olfactory receptor family 1 subfamily D member 2)
- OR1G1 (olfactory receptor family 1 subfamily G member 1)
- PADI2 (peptidyl arginine deiminase 2)
- PALM (paralemmin)
- PDGFA (platelet derived growth factor subunit A)
- PHLDB1 (pleckstrin homology like domain family B member 1)
- PML (PML nuclear body scaffold)
- PPARA (peroxisome proliferator activated receptor alpha)
- PQBP1 (polyglutamine binding protein 1)
- PTCRA (pre T cell antigen receptor alpha)
- PTN (pleiotrophin)
- PTPRN2 (protein tyrosine phosphatase receptor type N2)
- RAB33A (RAB33A, member RAS oncogene family)
- RASAL2 (RAS protein activator like 2)
- RGS5 (regulator of G protein signaling 5)
- RNGTT (RNA guanylyltransferase and 5'-phosphatase)
- SCUBE3 (signal peptide, CUB domain and EGF like domain containing 3)
- SERPINB3 (serpin family B member 3)
- SH3BP2 (SH3 domain binding protein 2)
- SLC16A7 (solute carrier family 16 member 7)
- SLC22A14 (solute carrier family 22 member 14)
- SLC22A6 (solute carrier family 22 member 6)
- SLC9A7 (solute carrier family 9 member A7)
- SMARCA1 (SNF2 related chromatin remodeling ATPase 1)
- SNTB1 (syntrophin beta 1)
- SOS2 (SOS Ras/Rho guanine nucleotide exchange factor 2)
- STAT4 (signal transducer and activator of transcription 4)
- SYNJ1 (synaptojanin 1)
- TCF3 (transcription factor 3)
- THAP9 (THAP domain containing 9)
- TLK1 (tousled like kinase 1)
- TLR2 (toll like receptor 2)
- TNFRSF25 (TNF receptor superfamily member 25)
- TSC2 (TSC complex subunit 2)
- TTC12 (tetratricopeptide repeat domain 12)
- UAP1L1 (UDP-N-acetylglucosamine pyrophosphorylase 1 like 1)
- WT1-AS (WT1 antisense RNA)
- YBX2 (Y-box binding protein 2)
- ZMYND8 (zinc finger MYND-type containing 8)

Decreased expression (97):
ACAD10, ACVR2B, ALG12, AXIN1, BAHCC1, CBX4, CDON, CINP, CORT, CREB5, DBF4B, DDN, DEF6, DGCR11, DSPP, ELOA2, EYA4, FBXL15, FBXO2, GABRR2, GALK1, GCHFR, GTF3C5, GUCY1B2, H2AC17,
H2AJ, H2BC11, H3C3, H3C8, HAMP, HINFP, IFI44L, IL12B, IPO8, JMJD4, KDM7A, LAMC3, LINS1, MAP3K20, MNX1, MXD3, NAG18, NCS1, NME5, NOL6, NUDT6, ONECUT2, OSMR, PADI1, PARP3,
PDE12, PDE6C, PDZK1, PGAP6, PHKG2, POLH, POLL, PRB3, PRICKLE3, QTRT1, RAB11B, RAD54L2, RNF126P1, RPGRIP1L, RPP25, SAMD9, SAYSD1, SCAMP5, SCD5, SCG2, SCN10A, SEC61A2, SELENOP, SIX3, SLC5A2,
SLC9A2, SND1-IT1, SPAG7, SPRYD7, TAB1, THRAP3, TIMM50, TINAGL1, TMC5, TMEM212, TPRA1, TUBA3C, TUT1, USP20, VPS35L, XRCC3, ZCWPW1, ZFHX3, ZNF280D, ZNF415, ZNF446, ZNF862

Gene set: palmatine-6612
